Gene list: LJP005 BT20 3H-XMD16-144-10
Species: Homo sapiens
Database: Enrichr library LINCS L1000 Chem Pert
Set type: genes differentially expressed after treatment with a drug or compound
Resource: https://clue.io/

Up-regulated or higher (39):
C6orf62 LRRC17 SDC2 SOBP GMDS TSPAN8 SPINK1 TMBIM6 TUBA1A ZNF331 KIF2C PAPSS2 CTTN CEBPA FARP1 CRLF1 RAMP1 CLDN10 MOXD1 SIK1 HSPA1A PDGFA TOX3 IDH2 BSG
PLCB1 HSPA6 KCNMA1 PTP4A1 RGS2 PER1 SAT1 JUND TSC22D3 FOSB CIRBP LTBP1 CDH11 FXYD2

Down-regulated or lower (39):
- GCLM (glutamate-cysteine ligase modifier subunit)
- CHD7 (chromodomain helicase DNA binding protein 7)
- SPEN (spen family transcriptional repressor)
- NRIP1 (nuclear receptor interacting protein 1)
- LTF (lactotransferrin)
- RAPGEF2 (Rap guanine nucleotide exchange factor 2)
- COX7B (cytochrome c oxidase subunit 7B)
- S100A6 (S100 calcium binding protein A6)
- AURKA (aurora kinase A)
- S100A12 (S100 calcium binding protein A12)
- CCN1 (cellular communication network factor 1)
- IGF1 (insulin like growth factor 1)
- EFEMP1 (EGF-like fibulin extracellular matrix protein 1)
- SUV39H1 (SUV39H1 histone lysine methyltransferase)
- NUP62 (nucleoporin 62)
- FRZB (frizzled related protein)
- COX7C (cytochrome c oxidase subunit 7C)
- SLC5A3 (solute carrier family 5 member 3)
- ZFP36L2 (ZFP36 like 2 zinc finger CCCH-type)
- CCL19 (C-C motif chemokine ligand 19)
- CAST (calpastatin)
- GTPBP8 (GTP binding protein 8)
- AHNAK2 (AHNAK nucleoprotein 2)
- KRT15 (keratin 15)
- PFDN4 (prefoldin subunit 4)
- HINT1 (histidine triad nucleotide binding protein 1)
- ZBED2 (zinc finger BED-type containing 2)
- AZGP1 (alpha-2-glycoprotein 1, zinc-binding)
- CRISP3 (cysteine rich secretory protein 3)
- TUBB6 (tubulin beta 6 class V)
- FOXO1 (forkhead box O1)
- PYROXD1 (pyridine nucleotide-disulphide oxidoreductase domain 1)
- HOXA5 (homeobox A5)
- NAA38 (N-alpha-acetyltransferase 38, NatC auxiliary subunit)
- PLK2 (polo like kinase 2)
- LBH (LBH regulator of Wnt signaling pathway)
- CDC25A (cell division cycle 25A)
- FOSL1 (FOS like 1, AP-1 transcription factor subunit)
- TFPI2 (tissue factor pathway inhibitor 2)
